Organism: Homo sapiens
Source: Harmonizome dataset LINCS L1000 CMAP CRISPR Knockout Consensus Signatures
Set type: gene perturbation
Association: gene-gene associations by differential expression of gene A following perturbation of gene B
Measurement: gene expression by L1000 assay

Increased expression (250):
SSBP2, DES, DLK1, SRPX, CXCL14, TFPI, RTN2, FHL1, TGFBR3, SFRP1, MATN2, AKAP12, APOD, ANK2, ITM2A, ACTA1, ADGRL2, SELENOP, SORBS1, COQ8A, CTSC, AQP3, DNAJA3, MPPED2, ARID4A,
NIBAN1, QPRT, NES, RGS5, KANK2, MGP, NID1, MEIS2, KLHL41, CHRDL1, MFAP4, NSG1, HERC5, MGLL, LAMC1, HSPB8, ALDH1A2, TNNC1, REV3L, MYBPC1, TUBB2B, IL13RA2, GATM, GNAS, CST3,
CEACAM5, SLN, C7, TSPAN8, FLRT3, PLIN2, CKM, MYOT, THBS4, FGF13, DMD, OGN, ACTG2, MEN1, PIK3C2B, SCG5, MTUS1, GCH1, SCNN1A, HOMER1, ACTC1, LGALS3BP, CAND2, SAMD4A, CAPN3,
FGFR1, GPC3, TENT5A, OXTR, TTN, ATP2A2, CFD, CNN1, CXCL12, REEP1, PEG3, OLFML3, MYL1, FBP1, TNNC2, SMPX, NR2F2, DHRS2, ARHGAP6, LAMA2, PLP1, NLGN4X, ISL1, VLDLR, NRN1,
RBMS1, JARID2, GPX3, DNMT3B, TNNI1, PLN, TYRP1, NPY, DCHS1, MSRB2, SEZ6L2, RGL1, ADAMTS1, CASQ2, ARHGAP32, CREB3L1, DNTT, HS2ST1, TLE4, TMOD1, GALNT7, PLTP, TPM3, MYL6B, AKR1B10,
SASH1, MME, FOXF1, HSPB1, NHS, ADAMTS5, MAT2A, H1-10, GSTT1, PYGM, ACTN2, LAMA4, TNNT1, FRY, TPM2, DMBT1, POLR1D, DST, PTGIS, PHC1, MBNL2, DIO2, FLNC, PAN2, DCLK1,
TBC1D4, HLA-DMA, GYG1, ELF1, COL14A1, MSX1, PDLIM3, ATP2A1, BMP4, MYLK, ITIH5, MAGED2, BCAT1, TRAF3IP2, MICAL1, RRAGD, VWF, PLBD1, PTPRM, MYOZ2, C1S, MID1IP1, TSPAN7, CSRP3, RBPMS,
COL6A3, CAPN6, FBLN5, AGR2, TCTA, SLC35E3, MUC5AC, LYVE1, MYL2, IGFBP5, LAMP5, PRUNE2, TIMP4, TJP2, SPRED2, OXA1L, RNF167, PCOLCE2, JAM3, COL15A1, NPIPA1, MYL11, SVIL, TCEAL2, PKD1P1,
PTN, ARMCX1, C1R, SNHG14, S100P, BDH2, TTC28, MAN1C1, SLIT2, TRIP10, WASHC4, PPP1R1A, BEX1, MAOA, PLA2G2A, ERP29, BCHE, VCL, AP1S2, ADAMTSL3, WWTR1, ATP1A2, ABCA8, FXYD6, ZNF106,
PCSK5, SRC, ATP5MC2, FERMT2, LYPD3, LDB3, ADAT1, PDZD2, SLC7A8, NANOG, CHGB, LIN28A, TENM3, PNMA2, BIN1, LY6D, SLC18A1, PBX1, DENND5A, SETBP1, CA3, GAP43, COCH, MYH2, GNA11

Decreased expression (250):
MAP7, HERPUD1, MICAL2, CHI3L1, VTCN1, RGCC, LTF, INHBA, PSMF1, LRRC15, PLAU, CCR2, CXCL9, COL10A1, CTBP2, EHF, SULF1, MMP9, SDC1, COMP, CKS2, SFRP4, SLC38A1, METRN, CRK,
FIS1, CPA3, TLR4, NUAK1, RPA3, CST7, PRG2, HTRA1, ADAM9, SRGN, MYBL1, FTH1, KRT81, MET, TMEM158, NFATC3, RGS10, PLA2G7, SGK1, ZBED2, SIRPA, BBOX1, PTK2B, DSP, EVI2A,
LXN, CYBB, IL18, BHLHE41, CD9, CXCL10, PLAAT4, CLC, HSPA6, COL11A1, ADAM28, JAG1, CASP2, GCLM, THBS1, POU2AF1, FCRL2, CD8A, BGN, ZNF395, PTGS2, GALNT3, ANXA1, MS4A12, INHBB,
ACOT13, LY75, CXCL8, IRF6, EIF2AK2, NPM3, NETO2, SPON1, HOXD1, FPR3, ADK, AMIGO2, NKG7, KLRB1, ZNHIT1, PAPSS1, GJA1, PID1, AQP8, PDE9A, EIF5A, LITAF, CYTIP, CYP27B1, CD40,
GZMA, NOX1, PRTN3, TPD52, CLEC5A, GSTO1, MARCHF1, GLA, PLK1, GAS6, SLC30A1, PERP, ALCAM, KCTD12, RUNX3, CSTA, SPOCK1, CA2, DHX32, LBH, CTSD, ZBTB38, CP, SOX9, PLPPR1,
MNDA, CHAC1, ARHGAP22, CX3CR1, SLC14A1, CIAO3, CCNE2, STAT4, HLA-DOB, MAD2L1, ARNT2, DNAJB9, FCGR2B, APOBEC3B, ADIRF, SH2D2A, S100A8, SHB, AREG, KLRK1, ZKSCAN1, DAD1, GIMAP4, RAP2A, CXCL13,
GPX1, ACAN, SCGB1D2, BASP1, GFAP, TWF1, CREB3L2, CYP1B1, ODC1, ELANE, SLC7A5, PYCARD, HLA-DQA1, BANK1, FCER1A, HMGN4, DOCK4, GNLY, TGFBI, GZMH, IGSF6, BTG3, SLC26A2, RHOB, ST6GAL1,
HCRT, TVP23B, FPR1, MSMB, CEL, SORBS2, FBXO28, APMAP, MS4A3, PSMC2, CEBPG, ADO, KLRD1, BPGM, AHSP, OMG, CSF2RB, IFNAR1, SLCO1B3, PLA2G4A, MRPS16, SHC1, POLR2J2, LIMCH1, MYO1B,
TFR2, PTP4A1, QPCT, IFT25, RIN2, CDCA4, SIK1, TFPI2, NT5E, KRT17, LRP8, KRT7, DUSP2, NR4A2, NUP93, RBX1, IGFBP1, H2BC5, COL8A2, RAP2B, TPST2, ZNF264, XCL1, SCARB2, CALD1,
IL7R, CD2, FSCN1, TRAPPC6A, CEACAM8, RTN1, MED13, PDCD4, NEK2, CHKB, CRLF1, DOP1B, IL10RA, THBS2, ITGBL1, LST1, HMGCS2, PXDC1, DIPK1A, CLEC7A, PCK1, TTYH1, GABRA5, FADD, PDE4B

Set: IFNA2
interferon, alpha 2. This gene is a member of the alpha interferon gene cluster on chromosome 9. The encoded protein is a cytokine produced in response to viral infection. Use of the recombinant form of this protein has been shown to be effective in reducing the symptoms and duration of the common cold. [provided by RefSeq, Jun 2011] (NCBI Entrez Gene Database, 3440)
Link: https://ncbi.nlm.nih.gov/gene/3440
